# TRIFLUPERIDOL-2HCL

Organism: Homo sapiens
Source: Enrichr library LINCS L1000 Chem Pert Consensus Sigs
Set type: genes differentially expressed after treatment with a drug or compound
Resource: https://maayanlab.cloud/sigcom-lincs/#/Download

Up-regulated or higher (244):
ZBTB18, ANXA3, ERAP2, AQP9, KCNJ2, CRK, PNMA8A, ZBTB16, SORD, RPS4Y1, GNAS, INPP4B, GABRE, SH3BP4, TMSB15A, KLK5, ISL1, DIXDC1, CHI3L1, GSTT1, SUN1, ST6GALNAC2, MPO, IFIT1, ADGRF5,
IDI1, TSPYL5, ACP5, ARG2, ESR1, AKR1C3, FGF13, SLC27A6, TXN, KLK11, NPY1R, SPP1, GLO1, CYCS, GASK1B, GSTK1, SERPINA1, ARL4A, PSMD11, MGP, ATP1B3, SMYD3, DCT, ANXA4, MX1,
DLK1, MXRA7, TM4SF1, NHERF1, ZDHHC11, DPP4, CD99, KLK10, IFI44L, ZNF586, CCNG2, KRT14, HGSNAT, LSS, CCNB2, COBL, LSM5, C3AR1, CAV2, CDH1, MAF, CXCL10, TLR4, CBX1, CASP10,
GGCT, TXNIP, NQO2, STARD13, ENPP2, LAPTM4B, MCAM, DHCR7, CPE, IFI44, KRT19, GYG2, OLFM4, TBC1D16, NPY, RBM47, AKAP1, C2CD5, LGALS1, CREM, SH3YL1, FASN, IFI27, EDNRA, ATP6V1G1,
TMEM38B, PSMA2, IARS2, MCM6, KCNJ8, TARP, PEX11A, IRS1, DCUN1D4, ADCY1, C5AR1, SFTPA2, RNASE1, IGLL1, PRPF4, CALCOCO2, CDH5, SPARCL1, NEU1, MME, ADARB1, ZNF589, ALCAM, MAGED1, REG3A,
SC5D, CKS2, NUP85, EFNB2, MMP9, MRPS2, SCD, CEACAM6, RNF144A, ZNF185, EBP, APOE, FNBP1, CDC20, SERPINB1, ACSL1, CD38, DDAH1, CALD1, ALDH3A2, PJA1, PPA1, HACD2, DCAF7, KLHL21,
CTSV, RNF141, EGFL6, CD93, BBOX1, GJA1, CLIC3, QDPR, SFN, OAS3, NSDHL, PKP1, SLC17A3, SKAP2, HSD17B11, ISG15, STEAP1, DLC1, ZCCHC14, MERTK, SCGB1D2, ACOT13, PFKL, GULP1, GUCY1A1,
TARBP1, RARRES2, CPA3, IGF1, ADIRF, MALL, AHCYL1, KPNA2, NUTF2, CUX2, NEUROD1, MAP7, CDCA4, DPM3, RNASE6, SLC5A6, THAP11, GSTZ1, MGAM, ANPEP, REG1A, PGD, STOM, EMCN, SQLE,
APOLD1, PCP4, ADRB2, AVL9, BCAP31, PRPSAP1, MYLK, OPHN1, SLC15A2, BST2, SLC39A4, GREB1, IFI6, AIFM1, ENPP1, ST6GALNAC5, CSTB, ZKSCAN1, UNC13B, KIAA0753, RAB38, CD320, IFITM1, ZNF652, GALNT11,
UBXN7, EIF1AY, KIF20A, RNFT1, SLC6A14, DSP, ACADL, SLCO1B3, UPF3A, NUDT9, ATP5PD, SELENOP, TMCC1, RGS5, SLC2A3, DDX42, ATP8A1, RPL35, BTK

Down-regulated or lower (243):
ABCC3, ABHD3, ABLIM1, ACAA1, ADCY7, ADH1B, ADH1C, ADM, AGT, AKR1B1, ALAS2, ALDH1A2, AMIGO2, ANXA5, AQP3, ARL14, ASF1A, ATF3, ATP10B, ATP2A2, ATP2B1, AXL, BICC1, BIRC3, BMI1,
BMP2, BTG2, C1R, C1RL, CA2, CACNA1D, CAMK2N1, CARMIL1, CASP7, CCDC91, CCN2, CD27, CD9, CEACAM5, CEMIP, CEP57, CH25H, CHST2, CIRBP, CKAP4, CLTB, CREB3L1, CREBBP, CRH, CX3CR1,
CXCL13, CXCL8, CYTIP, DAPK1, DCN, DENND2A, DHRS2, DIPK1A, DLD, DNAJA3, DNAJC6, DSE, DST, DUOX2, DUSP2, DYNLT3, E2F2, EDN3, EFEMP1, EFHD2, EGR3, EIF5, EIF5A, ENTPD4, ERMP1,
F12, F5, FA2H, FAM13B, FAS, FBLN5, FBN2, FGB, FGFR4, FGL2, FLNC, FOXG1, FOXO1, FRY, FXYD5, GALNT7, GATA6, GATM, GBP1, GDF15, GOLGA4, GOLGA8A, GPAA1, GYPC, HEY1,
HLA-DMA, HMBS, HMG20B, HMGCS2, HOXB7, HPGD, HSPA2, HSPA6, HTATIP2, ID3, IFI16, IGFBP2, IKBKE, IKZF1, IL32, ITK, KIF2A, KRR1, KRT23, KRT7, LAMB1, LBH, LBP, LEF1, LIF,
LRRC49, LRRC8D, LSR, LTB, LTBP1, LTBP3, MAGEA3, MAGEA6, MAN1C1, MAP3K8, MATN2, MICB, MID1IP1, MLH1, MOXD1, MRC2, MSL1, MUC5AC, NAT1, NELL2, NNMT, NOTCH1, NPAS2, NT5E, NTS,
NVL, OAZ1, P4HTM, PADI2, PAN2, PAWR, PCOLCE, PDGFRA, PFKM, PHLPP1, PI3, PIGB, PIGK, PIGT, PLCB1, POLR2I, POU2AF1, PPARG, PPOX, PPP1R15A, PRDX2, PRELID3B, PRKAR2B, PRKCA, PSCA,
PTGER4, PTPRE, PTX3, QSOX1, RASGRP1, RBM3, RBM38, RBP1, RCAN1, RGCC, RGS13, ROBO1, RPRM, RRS1, RUBCNL, S100A7, S100A8, S100A9, S100P, SATB2, SCG5, SDC4, SEMA3C, SERPINB3, SERPINH1,
SIX2, SLC2A1, SLC38A1, SLC4A1, SLPI, SORBS3, SPAG16, SPINK1, SPRR3, SRI, SUSD4, SYBU, TBC1D8, TBCB, TCF21, TCF7L2, TCIM, TCL1A, TESC, TIAM1, TKTL1, TLE4, TMEM123, TMEM131, TMEM45A,
TNC, TNFAIP2, TNFRSF11B, TNNI2, TRAF3IP2, TRIB2, TSPAN1, TXNDC9, UBXN1, UCP2, UNC119B, UPK1B, USP3, VCAM1, WEE1, WNT5A, WT1, ZCCHC24
